# CPC009 PC3 6H-BRD-K55844427-10.0

Organism: Homo sapiens
Source: Enrichr library LINCS L1000 Chem Pert
Set type: genes differentially expressed after treatment with a drug or compound
Resource: https://clue.io/

Up-regulated or higher (22):
ADH5, ALX3, APEH, APOE, ARID5B, ARPP19, ASRGL1, AURKA, CCL25, CDC25B, CDC27, CDHR1, CLDN7, CRTC3, CRY2, GRID2, JPT2, PTK2B, RAC2, SMC1A, SMNDC1, STX1A

Down-regulated or lower (10):
- ITGB5 (integrin subunit beta 5)
- NUS1P3 (NUS1 pseudogene 3)
- H2BC8 (H2B clustered histone 8)
- YRDC (yrdC N6-threonylcarbamoyltransferase domain containing)
- MAPKAPK2 (MAPK activated protein kinase 2)
- DECR2 (2,4-dienoyl-CoA reductase 2)
- PHAF1 (phagophore assembly factor 1)
- ARHGAP33 (Rho GTPase activating protein 33)
- RECK (reversion inducing cysteine rich protein with kazal motifs)
- CEP104 (centrosomal protein 104)
